Set: CRCGN013_HEPG2_24H:P14
Species: Homo sapiens
Database: Harmonizome dataset Carcinogenome Chemical Perturbation Carcinogenicity Signatures
Description: methoxychlor 10.13 um perturbation at 24 h in HEPG2 (Carcinogenome)
Set type: small molecule perturbation
Association: gene-small molecule perturbation associations by differential expression of gene following small molecule perturbation
Measurement: gene expression by L1000 assay

Increased expression (16):
- UBQLN2 (ubiquilin 2)
- RPP38 (ribonuclease P/MRP subunit p38)
- ATP11B (ATPase phospholipid transporting 11B (putative))
- MAP7 (microtubule associated protein 7)
- CHN1 (chimerin 1)
- DIPK1A (divergent protein kinase domain 1A)
- MOK (MOK protein kinase)
- PLSCR3 (phospholipid scramblase 3)
- GPATCH8 (G-patch domain containing 8)
- HOXA10 (homeobox A10)
- SRC (SRC proto-oncogene, non-receptor tyrosine kinase)
- INTS3 (integrator complex subunit 3)
- IKBKE (inhibitor of nuclear factor kappa B kinase subunit epsilon)
- CYCS (cytochrome c, somatic)
- RRS1 (regulator of ribosome synthesis 1)
- NOSIP (nitric oxide synthase interacting protein)

Decreased expression (23):
- GNAS (GNAS complex locus)
- MAPK13 (mitogen-activated protein kinase 13)
- LAP3 (leucine aminopeptidase 3)
- GDF15 (growth differentiation factor 15)
- CDC20 (cell division cycle 20)
- CCNB1 (cyclin B1)
- HACD3 (3-hydroxyacyl-CoA dehydratase 3)
- KDM3A (lysine demethylase 3A)
- PKIG (cAMP-dependent protein kinase inhibitor gamma)
- PCNA (proliferating cell nuclear antigen)
- HMG20B (high mobility group 20B)
- DERA (deoxyribose-phosphate aldolase)
- ADI1 (acireductone dioxygenase 1)
- ST6GALNAC2 (ST6 N-acetylgalactosaminide alpha-2,6-sialyltransferase 2)
- PEG10 (paternally expressed 10)
- CD320 (CD320 molecule)
- LDHD (lactate dehydrogenase D)
- IARS2 (isoleucyl-tRNA synthetase 2, mitochondrial)
- NRIP1 (nuclear receptor interacting protein 1)
- MAP3K3 (mitogen-activated protein kinase kinase kinase 3)
- LSM5 (LSM5 homolog, U6 small nuclear RNA and mRNA degradation associated)
- GDPD5 (glycerophosphodiester phosphodiesterase domain containing 5)
- PPY (pancreatic polypeptide)
